Organism: Homo sapiens
Source: Enrichr library LINCS L1000 Chem Pert
Set type: genes differentially expressed after treatment with a drug or compound
Resource: https://clue.io/

Up-regulated or higher (20):
- ACSBG1 (acyl-CoA synthetase bubblegum family member 1)
- ADO (2-aminoethanethiol dioxygenase)
- ATN1 (atrophin 1)
- ATP2B1 (ATPase plasma membrane Ca2+ transporting 1)
- BCAT1 (branched chain amino acid transaminase 1)
- BHLHE40 (basic helix-loop-helix family member e40)
- CASP6 (caspase 6)
- CDC45 (cell division cycle 45)
- CENPS (centromere protein S)
- CYLD (CYLD lysine 63 deubiquitinase)
- EIF2B3 (eukaryotic translation initiation factor 2B subunit gamma)
- FAM184A (family with sequence similarity 184 member A)
- GULP1 (GULP PTB domain containing engulfment adaptor 1)
- LRRC15 (leucine rich repeat containing 15)
- ME2 (malic enzyme 2)
- NPR2 (natriuretic peptide receptor 2)
- NTRK2 (neurotrophic receptor tyrosine kinase 2)
- PROS1 (protein S)
- WASHC3 (WASH complex subunit 3)
- WWC2 (WW and C2 domain containing 2)

Down-regulated or lower (10):
- EPS8L2 (EPS8 signaling adaptor L2)
- HNF4A (hepatocyte nuclear factor 4 alpha)
- ITGBL1 (integrin subunit beta like 1)
- MAPRE3 (microtubule associated protein RP/EB family member 3)
- NPEPL1 (aminopeptidase like 1)
- NUDT7 (nudix hydrolase 7)
- PAH (phenylalanine hydroxylase)
- PKLR (pyruvate kinase L/R)
- REEP4 (receptor accessory protein 4)
- TGM2 (transglutaminase 2)

Set: CPC004 VCAP 24H-betamethasone-10.0
